Gene list: K562 CURCUMIN 1ΜM 24H
Species: Homo sapiens
Database: Enrichr library Sciplex Drug Perturbation Signatures 2025
Set type: genes differentially expressed after treatment with a drug or compound
Resource: https://jaspar.elixir.no/

Up-regulated or higher (499):
ABCC1, ABI2, ACSM3, ACTR3C, ACYP2, ADGRE5, ADGRL1, AFDN, AGAP1, AGO4, AGPAT3, AHCYL1, AHI1, AKAP8L, ANKMY2, ANKRD28, ANO6, ANXA1, AP3M1, APLP2, APOE, AQR, ARFGEF1, ARFGEF2, ARG2,
ARID1A, ARID4A, ARID4B, ARL5B, ARRB1, ASPH, ASXL2, ATM, ATP6V0A1, ATP6V0E1, ATP6V1G1, AVL9, B2M, BACH2, BCL6, BDP1, BIRC6, BLTP3A, BMP2K, BPTF, BRCA1, BRD2, BRIP1, BZW2, C1GALT1,
CALN1, CAMK2G, CAP1, CARS1, CBFA2T2, CCDC88A, CCM2, CCNC, CCNYL1, CD44, CD59, CDC42SE2, CDC5L, CDK19, CENPI, CENPO, CEP350, CEP85L, CEP89, CFDP1, CHAF1B, CLASP1, CLASP2, CLCN3, CLDN15,
CLIC1, CLIC4, CLINT1, CLIP1, CLIP2, CLSPN, CLTC, CNST, COA1, COP1, COPA, COPB1, COX6A1, CREB3L2, CSDE1, CSNK1A1, CSPP1, CST3, CSTPP1, CTR9, CTSB, CTSC, CTSD, CUL4A, CUX1,
CYRIB, DAAM1, DBF4, DCP1A, DCP2, DCUN1D4, DDX49, DENND4A, DENND5A, DENND5B, DFFA, DHDDS, DIAPH3, DLAT, DLGAP4, DNAH8, DNAJC1, DNAJC16, DNAJC5, DNAJC7, DNPEP, DOCK8, DOCK9, DPY19L1, DTL,
EEA1, EEF2, EGFL7, EIF2AK1, EIF3D, ELAPOR2, ELOVL5, EP400, EPAS1, EPB41L2, ESRRB, EVL, EXOC6, EXOSC5, EXT2, FAM133B, FAM13A, FAM168A, FAM184A, FAM193B, FAM53C, FANCI, FBXL13, FBXO42, FCHO2,
FER, FGF13, FIRRM, FKBP14, FLNA, FNBP1, FNBP4, FOXK2, FOXO3, FRYL, FTL, GABRG3, GAPVD1, GATAD2A, GCC2, GCNT2, GFPT1, GLRX3, GLYR1, GMEB1, GNAI3, GOLGA2, GPATCH8, GPHN, GRB2,
GTPBP2, GULP1, GYS1, H4C8, HADH, HADHB, HBG1, HDAC4, HECTD1, HECTD4, HERC1, HIP1, HOOK3, HSP90AA1, IDE, IDH2, IFI6, IGF2BP2, IGF2BP3, IMMP1L, IMMT, IMPDH1, INSIG1, IPO9, IRAK2,
ITSN1, JUND, KAT2B, KATNAL1, KDELR1, KDM6A, KIAA0319L, KIAA1143, KIF18B, KIF2A, KIF5B, KLHDC10, KLHL22, KLHL5, KMT2C, KRT19, LARP4, LDHA, LIMA1, LIMS1, LIN54, LMTK2, LNPEP, LOC112694756, LPIN2,
LRRC4B, LSM4, LTBP1, MACF1, MAD1L1, MAN1A1, MAP1B, MAPK8, MAPRE2, MARCHF8, MAST2, MBNL1, MBOAT7, MCU, MED13, MED15, MED23, MEF2A, METTL2B, MFAP1, MFSD12, MIA3, MLLT10, MOGAT3, MON2,
MORC3, MRPL40, MRPS15, MTDH, MTREX, MYO1E, MYO9B, N4BP1, N4BP2L2, NANS, NBAS, NDUFV3, NECTIN2, NEDD4, NF1, NFAT5, NFE2L2, NGLY1, NHSL3, NIPAL3, NLK, NONO, NOSTRIN, NPEPPS, NR1H2,
NSD2, NSMCE2, NT5C3A, NUCKS1, NUP153, NUP160, NUP188, NUP205, ORAI2, OS9, OSBPL8, P4HA1, PABPC1, PARN, PCDH9, PCED1B, PCNT, PDE8A, PDIA3, PDLIM1, PELI2, PFKFB4, PGK1, PHIP, PHTF2,
PI4KA, PIP5K1A, PITPNB, PJA2, PKM, PKN2, PLCB1, PLCL1, PLEKHA5, PLIN2, PMEPA1, PNISR, PNPLA8, POFUT4, POLK, POU2F1, PPHLN1, PPP1R12B, PPP1R9B, PPP2R5E, PRKAR2B, PRKCA, PRKD2, PROS1, PSMA5,
PSMB7, PSMD1, PSMD7, PTGES2, PTGS1, PTPN7, QPRT, R3HDM2, RAB31, RAB8B, RABGAP1L, RAD18, RAI1, RANBP9, RAP1A, RAP1B, RAP1GDS1, RAPGEF1, RAPGEF2, RASSF3, RB1CC1, RBM39, RCC1L, REEP5, REV3L,
RHAG, RHBDD2, RHOBTB3, RIOK3, RLF, RNF216, RNF24, ROCK2, RPL15, RPL4, RPLP1, RPS12, RPS6KC1, RPTOR, RRBP1, RREB1, RSRP1, RSU1, RUFY1, SAMD4A, SAMD8, SBF2, SCFD1, SCMH1, SCN9A,
SDHA, SDHB, SEC23A, SEC61A1, SEC63, SEL1L, SEPTIN6, SERINC5, SERPINH1, SERTAD2, SETD5, SHARPIN, SHPRH, SIK3, SLC25A37, SLC2A3, SLC31A1, SLC33A1, SLC38A9, SLC44A4, SLC6A8, SLC71A2, SMAD3, SMARCC1, SMC1A,
SMCHD1, SMIM44, SNAP29, SNX25, SNX29, SNX9, SON, SP3, SQSTM1, SRPK2, SSRP1, ST3GAL2, ST6GAL1, STAT2, STIL, STON2, SUCO, SUPT5H, SUSD1, TAB2, TAF8, TAGLN2, TANGO2, TANK, TAOK3,
TAPBP, TARBP1, TARS1, TAX1BP1, TBC1D4, TBC1D5, TBL1XR1, TCF12, TFB2M, TFDP2, TGFB1, THRAP3, THUMPD2, TIAM2, TJP1, TLN1, TMEM165, TMEM260, TMEM263, TMEM41B, TMEM65, TNIK, TNPO1, TNPO2, TNRC6B,
TNRC6C, TOP1, TOR1AIP2, TP53BP1, TP53BP2, TPM4, TPT1, TRAM1, TRIM27, TRIM56, TRPC4AP, TRPM7, TSPAN5, TTC28, TUBA1B, TUT4, TXK, TYW1B, UBC, UBE2H, UBE2L3, UBE3C, UBE4B, UBN2, UBR2,
UBR3, UBR4, UBTF, USP49, USP53, VAPB, VARS1, VPS13B, VPS37A, VSIR, WDR43, YES1, YWHAE, YY1, ZCCHC7, ZEB2, ZFYVE1, ZHX3, ZKSCAN1, ZMYM4, ZNF24, ZNF280D, ZNF367, ZNHIT1

Down-regulated or lower (496):
ABCC4, ABCC5, ABHD18, ABL1, ABO, ACACA, ACADM, ACAP2, ACBD6, ACO2, ACSS2, ACTN4, ACTR2, ADAT2, ADIPOR2, AFF1, AGO3, AGPAT5, AHCYL2, AIG1, AKAP11, ALDOC, AMPD3, ANAPC10, ANKIB1,
ANKRD17, ANP32B, AP2B1, APOC1, ARB2A, ARHGAP6, ARL15, ARMH3, ASCC3, ASH1L, ASPM, ATAD2B, ATF7IP2, ATP1B3, ATP2C1, ATP5F1B, ATP5MC2, ATXN10, ATXN2, B4GALT1, BABAM2, BBX, BCAT1, BCCIP, BCL2L1,
BCOR, BMPR1A, BMPR2, BRD8, BRI3BP, BST2, CAPN2, CARD11, CBFA2T3, CCDC91, CCND3, CD46, CDC27, CDC37, CDC42BPA, CDH12, CDYL, CENPC, CENPF, CEP170, CEP85, CFLAR, CHD7, CHST11, CLN6,
CLNS1A, CMIP, CMTM4, CNOT10, CNOT6L, COG5, COLGALT2, COMT, CRKL, CTBP2, CUL5, DCAF10, DCHS2, DDX46, DENND4C, DHX15, DIAPH1, DIDO1, DIP2B, DNAJC6, DNMT3B, DST, DSTYK, DYM, DYNC1H1,
ECI2, ECPAS, EFTUD2, EHBP1, EIF1, EIF2B3, EIF3B, ELK4, ENOX2, EPB41, EPC1, EPS15, ERGIC1, ESF1, ESR1, ESYT2, ETNK1, ETV6, FAF1, FAM120A, FAM193A, FAM222B, FAM78A, FASTKD1, FBXL17,
FBXO17, FDFT1, FHIT, FKBP15, FKBP5, FN1, FRRS1, FUBP3, FZR1, GALNT10, GALNT5, GART, GATAD2B, GATD1, GFM1, GFOD1, GLG1, GMDS, GMPR, GOLGA4, GOLIM4, GOLPH3L, GPC5, GRAP2, GRID1,
GSE1, GSPT1, GTF2H3, GTF2I, GTF3C2, H2AZ2, H3-3B, HBE1, HBG2, HDAC1, HDAC8, HDLBP, HEATR1, HELZ, HEPH, HIBADH, HIRA, HMGB1, HMGCS1, HMMR, HNRNPC, HOOK2, HP1BP3, HSF1, HSP90B1,
HSPA8, IMMP2L, INO80, INO80D, INTS7, INTS9, INVS, IQGAP2, ITGB1, ITGB1BP1, JARID2, JMJD1C, KDM1A, KDM3B, KHDC4, KIAA0586, KIF2C, KLF1, KMT2A, KPNA2, L2HGDH, LAMP2, LARP1, LARP4B, LDAH,
LDLR, LEPROT, LETMD1, LIN28B, LONP1, LONP2, LPIN1, LRCH3, LRRC40, LSM14A, MACO1, MAML2, MAP4, MAP7D3, MAPK1, MAPKAP1, MARK3, MAU2, MCM4, MED13L, MEF2C, MEIS2, MINDY2, MINDY3, MKI67,
MKNK1, MOB1B, MRPS18B, MRPS27, MRPS31, MSI2, MTHFD1L, MVD, MYB, MYDGF, MYO19, MYO3B, NAA15, NAP1L4, NBEAL1, NCBP1, NCOR2, NDUFS4, NEBL, NFIA, NIPBL, NLN, NOC2L, NOL9, NOP53,
NOP58, NR2C2, NSD1, NSUN2, NT5C2, NUBPL, NUDC, NUFIP2, NUP133, NUP155, NUP210, NUP214, NVL, OCIAD1, ODF2, OGT, OLA1, OSBPL9, PACS1, PAFAH1B2, PARD3B, PARPBP, PCNP, PCYT1A, PFKFB3,
PFN1, PHACTR4, PHKB, PHYKPL, PIAS1, PIEZO1, PIF1, PIGK, PIK3CB, PNPT1, POGZ, POLR1A, POLR1B, POM121C, PPA1, PPARD, PPFIA1, PPIG, PPM1G, PPP1R12A, PPP6C, PPP6R2, PQBP1, PRAME, PRKAR1B,
PRKCB, PRKCQ, PRKCSH, PRPSAP2, PRRC2C, PSMA1, PSMD14, PSMD2, PSME4, PTBP2, PTGER3, PTGES3, PTH2R, PTPN2, PTPRC, PTRH2, PUM2, QRSL1, QTMAN, RAB11FIP1, RAB5A, RAB6A, RAB7A, RANBP1, RASA3,
RBM14-RBM4, RBM15, RBM41, RBM6, RCC1, RELN, RERE, RESF1, RFWD3, RHBDD1, RHEB, RHOT1, RICTOR, RIPOR3, RMDN1, RNF138, RNF149, RNFT2, ROCK1, RORA, RPL10A, RPL23, RPL28, RPL30, RPL38,
RPL6, RPRD2, RRAS2, RRP12, RRP15, RSL1D1, RUNX1, RYR1, SACK1A, SAFB, SAMSN1, SCAI, SCAND3, SCARB1, SCFD2, SCYL2, SEC11A, SEC31A, SENP5, SETD2, SF3A3, SFSWAP, SGMS1, SH3BGRL, SINHCAF,
SKA2, SLC1A5, SLC25A21, SLC25A3, SLC25A33, SLC25A42, SLC35F2, SLC37A3, SLC38A1, SLC39A3, SLC39A9, SNW1, SNX3, SORT1, SOX6, SPG11, SPIDR, SPIRE1, SPPL3, SPTBN2, SQLE, SRBD1, SRMS, SRPK1, SSB,
SSBP1, SSH2, SSR4, STRBP, STRN3, STXBP5, SUSD6, SUZ12, TAF15, TAF1D, TBCE, TBK1, TBL1X, TCERG1, TEAD1, TENM1, TES, TFCP2, TFRC, TGFBR1, THADA, TIMM44, TIMP1, TLE2, TMEM108,
TMEM116, TMEM131L, TMEM135, TMEM230, TMEM273, TMEM39B, TNKS, TNRC6A, TOP6BL, TOX4, TPGS2, TPR, TRAP1, TRIM14, TRIM24, TRIO, TRIP12, TRMU, TRUB2, TSC22D2, TTC27, TTF2, TTLL11, TUBB, TXNIP,
TYW1, UBA2, UBE2E3, UBE2G2, UBE2O, UBE3A, UBE3D, UBR5, UBXN7, UGGT2, URI1, USO1, USP4, USP45, USP48, USP6NL, USP8, VEZT, VIM, VMP1, VPS13D, VRK1, WASF2, WDHD1, WDR27,
WDR33, WDR44, WDR70, WRN, XPO1, XRCC5, YEATS2, YWHAB, ZBTB20, ZBTB35, ZC3HC1, ZFAND3, ZFPM2, ZFYVE9, ZMYND8, ZNF146, ZNF609, ZNF644, ZNF83, ZRANB3, ZSCAN5A
